Filgotinib_HS-578T
Homo sapiens, Harmonizome dataset Tahoe Therapeutics Tahoe 100M Perturbation Atlas

Filgotinib perturbation in HS-578T cell line (Tahoe Therapeutics)

Set type: drug perturbation
Association: gene-drug perturbation associations by differential expression of gene following drug perturbation
Measurement: gene expression by RNA-seq

Increased expression (100):
- FN1 (fibronectin 1)
- IGFBP3 (insulin like growth factor binding protein 3)
- COL6A3 (collagen type VI alpha 3 chain)
- SPARC (secreted protein acidic and cysteine rich)
- TIMP3 (TIMP metallopeptidase inhibitor 3)
- CD44 (CD44 molecule (IN blood group))
- PSD3 (pleckstrin and Sec7 domain containing 3)
- ERRFI1 (ERBB receptor feedback inhibitor 1)
- WWTR1 (WW domain containing transcription regulator 1)
- COL1A2 (collagen type I alpha 2 chain)
- LDHA (lactate dehydrogenase A)
- GAPDH (glyceraldehyde-3-phosphate dehydrogenase)
- LOXL2 (lysyl oxidase like 2)
- ASPH (aspartate beta-hydroxylase)
- ITGA2 (integrin subunit alpha 2)
- NKAIN3 (sodium/potassium transporting ATPase interacting 3)
- LTBP1 (latent transforming growth factor beta binding protein 1)
- MAP1B (microtubule associated protein 1B)
- VCAN (versican)
- VEGFA (vascular endothelial growth factor A)
- SLC4A7 (solute carrier family 4 member 7)
- TPM4 (tropomyosin 4)
- VIM (vimentin)
- ZBTB20 (zinc finger and BTB domain containing 20)
- HMGA2 (high mobility group AT-hook 2)
- KLF7 (KLF transcription factor 7)
- ITGB1 (integrin subunit beta 1)
- PLOD2 (procollagen-lysine,2-oxoglutarate 5-dioxygenase 2)
- TFPI (tissue factor pathway inhibitor)
- SDC2 (syndecan 2)
- MYH9 (myosin heavy chain 9)
- EDIL3 (EGF like and discoidin domains 3)
- VCL (vinculin)
- PDLIM5 (PDZ and LIM domain 5)
- LAMC1 (laminin subunit gamma 1)
- MAP4K4 (mitogen-activated protein kinase kinase kinase kinase 4)
- P4HB (prolyl 4-hydroxylase subunit beta)
- NRP1 (neuropilin 1)
- TMEM165 (transmembrane protein 165)
- ARRDC3 (arrestin domain containing 3)
- DPYSL3 (dihydropyrimidinase like 3)
- IGFBP7 (insulin like growth factor binding protein 7)
- MICAL2 (microtubule associated monooxygenase, calponin and LIM domain containing 2)
- DCBLD2 (discoidin, CUB and LCCL domain containing 2)
- CALU (calumenin)
- MBNL1 (muscleblind like splicing regulator 1)
- ST3GAL1 (ST3 beta-galactoside alpha-2,3-sialyltransferase 1)
- UBR5 (ubiquitin protein ligase E3 component n-recognin 5)
- AXL (AXL receptor tyrosine kinase)
- BNIP3L (BCL2 interacting protein 3 like)
- TMF1 (TATA element modulatory factor 1)
- SVIL (supervillin)
- LRRFIP1 (LRR binding FLII interacting protein 1)
- UACA (uveal autoantigen with coiled-coil domains and ankyrin repeats)
- ANKH (ANKH inorganic pyrophosphate transport regulator)
- ENO1 (enolase 1)
- MRPS6 (mitochondrial ribosomal protein S6)
- CHD9 (chromodomain helicase DNA binding protein 9)
- POSTN (periostin)
- NKTR (natural killer cell triggering receptor)
- LIMS1 (LIM zinc finger domain containing 1)
- EGR1 (early growth response 1)
- LOX (lysyl oxidase)
- MACF1 (microtubule actin crosslinking factor 1)
- SYNJ2 (synaptojanin 2)
- NR3C1 (nuclear receptor subfamily 3 group C member 1)
- YWHAZ (tyrosine 3-monooxygenase/tryptophan 5-monooxygenase activation protein zeta)
- PTPN14 (protein tyrosine phosphatase non-receptor type 14)
- ATP13A3 (ATPase 13A3)
- ANTXR2 (ANTXR cell adhesion molecule 2)
- ITGAV (integrin subunit alpha V)
- MSN (moesin)
- DOCK5 (dedicator of cytokinesis 5)
- COL1A1 (collagen type I alpha 1 chain)
- PKM (pyruvate kinase M1/2)
- CTSB (cathepsin B)
- PALLD (palladin, cytoskeletal associated protein)
- DLG1 (discs large MAGUK scaffold protein 1)
- SERINC3 (serine incorporator 3)
- TGFBI (transforming growth factor beta induced)
- ITGA11 (integrin subunit alpha 11)
- PHLDA1 (pleckstrin homology like domain family A member 1)
- FAT1 (FAT atypical cadherin 1)
- PPP3CA (protein phosphatase 3 catalytic subunit alpha)
- TOP2A (DNA topoisomerase II alpha)
- AKAP9 (A-kinase anchoring protein 9)
- CPQ (carboxypeptidase Q)
- CD109 (CD109 molecule)
- PIEZO2 (piezo type mechanosensitive ion channel component 2)
- ECE1 (endothelin converting enzyme 1)
- NAV1 (neuron navigator 1)
- SERPINE1 (serpin family E member 1)
- PDIA3 (protein disulfide isomerase family A member 3)
- PDE10A (phosphodiesterase 10A)
- ABLIM3 (actin binding LIM protein family member 3)
- PRELID2 (PRELI domain containing 2)
- HLA-A (major histocompatibility complex, class I, A)
- CENPF (centromere protein F)
- SP3 (Sp3 transcription factor)
- HAS2 (hyaluronan synthase 2)

Decreased expression (100):
- HSPA5 (heat shock protein family A (Hsp70) member 5)
- MT2A (metallothionein 2A)
- TRIO (trio Rho guanine nucleotide exchange factor)
- TMSB10 (thymosin beta 10)
- NAMPT (nicotinamide phosphoribosyltransferase)
- RPS8 (ribosomal protein S8)
- PTMA (prothymosin alpha)
- IER3 (immediate early response 3)
- CXCL8 (C-X-C motif chemokine ligand 8)
- RPS6 (ribosomal protein S6)
- FTL (ferritin light chain)
- ZFAND3 (zinc finger AN1-type containing 3)
- CADM1 (cell adhesion molecule 1)
- CDH13 (cadherin 13)
- ADAMTS6 (ADAM metallopeptidase with thrombospondin type 1 motif 6)
- RPL35A (ribosomal protein L35a)
- ACTG1 (actin gamma 1)
- RPS19 (ribosomal protein S19)
- RPS3 (ribosomal protein S3)
- TPT1 (tumor protein, translationally-controlled 1)
- RPLP2 (ribosomal protein lateral stalk subunit P2)
- RPL12 (ribosomal protein L12)
- RPL19 (ribosomal protein L19)
- RPL11 (ribosomal protein L11)
- WSB1 (WD repeat and SOCS box containing 1)
- RPL36 (ribosomal protein L36)
- RPL23 (ribosomal protein L23)
- RPL34 (ribosomal protein L34)
- RPLP1 (ribosomal protein lateral stalk subunit P1)
- RPL28 (ribosomal protein L28)
- NPM1 (nucleophosmin 1)
- FNDC3B (fibronectin type III domain containing 3B)
- S100A9 (S100 calcium binding protein A9)
- SOD2 (superoxide dismutase 2)
- RPL8 (ribosomal protein L8)
- SLC39A14 (solute carrier family 39 member 14)
- COL5A1 (collagen type V alpha 1 chain)
- RPL32 (ribosomal protein L32)
- RPL7 (ribosomal protein L7)
- RPL26 (ribosomal protein L26)
- SERPINE2 (serpin family E member 2)
- BHLHE40 (basic helix-loop-helix family member e40)
- RPL37A (ribosomal protein L37a)
- RPL31 (ribosomal protein L31)
- NEDD4L (NEDD4 like E3 ubiquitin protein ligase)
- NAP1L1 (nucleosome assembly protein 1 like 1)
- ABI3BP (ABI family member 3 binding protein)
- TMSB4X (thymosin beta 4 X-linked)
- RPL17-C18orf32 (RPL17-C18orf32 readthrough)
- EIF1 (eukaryotic translation initiation factor 1)
- RPS13 (ribosomal protein S13)
- SEMA5A (semaphorin 5A)
- RPL5 (ribosomal protein L5)
- SQSTM1 (sequestosome 1)
- RIGI (RNA sensor RIG-I)
- RPS12 (ribosomal protein S12)
- RPS23 (ribosomal protein S23)
- RPL18 (ribosomal protein L18)
- RPS27A (ribosomal protein S27a)
- ALCAM (activated leukocyte cell adhesion molecule)
- RPL9 (ribosomal protein L9)
- TSC22D2 (TSC22 domain family member 2)
- RPS15 (ribosomal protein S15)
- QKI (QKI, KH domain containing RNA binding)
- PARP14 (poly(ADP-ribose) polymerase family member 14)
- RPL13A (ribosomal protein L13a)
- RPS21 (ribosomal protein S21)
- SRGN (serglycin)
- RPS5 (ribosomal protein S5)
- RPS16 (ribosomal protein S16)
- COL6A2 (collagen type VI alpha 2 chain)
- PPP3CC (protein phosphatase 3 catalytic subunit gamma)
- UQCRB (ubiquinol-cytochrome c reductase binding protein)
- RPS20 (ribosomal protein S20)
- RPS11 (ribosomal protein S11)
- RACK1 (receptor for activated C kinase 1)
- USP3 (ubiquitin specific peptidase 3)
- FOXP1 (forkhead box P1)
- PTP4A2 (protein tyrosine phosphatase 4A2)
- RPS10 (ribosomal protein S10)
- RPL35 (ribosomal protein L35)
- STAT1 (signal transducer and activator of transcription 1)
- RLF (RLF zinc finger)
- PPP2R2A (protein phosphatase 2 regulatory subunit Balpha)
- RPS17 (ribosomal protein S17)
- SLC25A37 (solute carrier family 25 member 37)
- ZNF292 (zinc finger protein 292)
- CTNNA1 (catenin alpha 1)
- ADM (adrenomedullin)
- RBMS3 (RNA binding motif single stranded interacting protein 3)
- RPS14 (ribosomal protein S14)
- IARS1 (isoleucyl-tRNA synthetase 1)
- FTH1 (ferritin heavy chain 1)
- INTS6 (integrator complex subunit 6)
- ANKRD11 (ankyrin repeat domain 11)
- RPL30 (ribosomal protein L30)
- RND3 (Rho family GTPase 3)
- GNB1 (G protein subunit beta 1)
- RPS25 (ribosomal protein S25)
- MT1X (metallothionein 1X)
